# Cytokines Unliganded Alter Sensitivity GSE67295 2

Organism: Homo sapiens
Source: Enrichr library RNAseq Automatic GEO Signatures Human
Set type: genes differentially expressed between conditions of a GEO RNA-seq study

Up-regulated or higher (250):
ABAT, ADAMTS9, ADORA2A, ADORA2B, ADRA2A, AHR, AKR1C1, AKR1C2, ALCAM, ALOXE3, AOX1, AP000936.1, AP3B2, ARHGAP31, ARL4C, ATF3, ATG16L1, ATP1B1, ATP2C2, B4GALNT2, B4GALT1, BARX2, BATF, BDKRB2, BID,
BIRC3, BPIFA4P, CCL2, CCL20, CD83, CDC42EP3, CEBPD, CEMIP2, CH507-9B2.1, CHST7, CLDN1, COBLL1, COTL1, CPLX2, CTD-2410N18.5, CXCL8, DDR1, DLX2, DNER, EDN1, EEIG1, EFHD1, EFNA1, EGFR, EGLN3,
ELL3, EPAS1, EPOP, ERO1A, ERRFI1, EXT1, F2RL1, FAM107B, FAM20C, FAM222A, FAT1, FBXW7, FJX1, FOSL1, FRMD5, GADD45A, GATA6, GBP2, GCH1, GFPT2, GJB2, GLIPR2, GNA12, GRB10, GRHL3,
HBEGF, HTR1D, ICAM1, ICOSLG, IER3, IFNAR2, IFNGR1, IFNGR2, IGF2, IGFL1, IL17C, IL32, IL6ST, IPPK, IRAK2, ITGA2, ITGAV, JAK1, KCNF1, KCNN4, KIF3C, KLF10, KLHL5, KMO, KREMEN2,
KRT7, KRT89P, KYNU, LAMB3, LAMC2, LIF, LOXL2, LRIG1, LRRC61, LTB, MAOA, MAP3K14, MAP3K8, MBNL2, MERTK, MGAT4A, MIDN, MIR1915HG, MMP1, MMP10, MMP12, MMP9, MPZL2, MTCL1, NACC2,
NEDD9, NFIL3, NFKB1, NFKB2, NFKBIA, NFKBIB, NFKBIE, NFKBIZ, NICOL1, NINJ1, NIPAL1, NKX3-1, NOCT, NOL6, NPHS1, NPTX1, NSMCE3, NTN4, OPN3, OXTR, PALLD, PGLYRP2, PHLDA1, PHOSPHO1, PITX1,
PLAU, PLK2, PLPP6, PMEPA1, PPP1R15B, PRKAR2B, PTAFR, PTGER4, PTGES, PTP4A3, PXDC1, RAB3IP, RAB7B, RAB9A, RAPGEFL1, RASSF3, RBM47, RCAN1, RELB, RHCG, RIPK2, RND1, ROBO1, RP11-110J1.2, RP11-761N21.2,
RPS6KA2, S100A3, S100A8, SAT1, SDCBP, SEC14L1, SEC14L2, SEMA3C, SERPINA5, SERPINB8, SGMS1, SHB, SLC16A9, SLC2A6, SLC41A2, SLC5A5, SLC6A6, SLCO4A1, SLK, SMOX, SPECC1L-ADORA2A, SPRY4, SPTSSA, STAMBPL1, STAT5A,
STK17B, STK40, STX11, STX12, STX3, TFPI2, THBS1, TICAM1, TIFA, TIMP1, TM4SF1, TMCC3, TMEM106A, TMEM158, TMEM51, TNF, TNFAIP2, TNFAIP3, TNFRSF11B, TNFRSF12A, TNFRSF21, TNIP1, TP53INP2, TRABD2B, TRAF3,
TRIB1, TRIM47, TRIP10, TSPAN3, TUBB2A, TVP23B, UBALD2, UBASH3B, UNC5B, UPP1, USP43, UTP25, UVRAG, VDR, VHL, VMP1, WNT10B, WNT4, WNT5A, WWTR1, ZBED10P, ZBTB21, ZC3H12A, ZC3H12C, ZNF804A

Down-regulated or lower (250):
TET2, TBC1D8B, NUP43, EFNA5, NXPE3, SCAI, ZDHHC13, HES2, PCDHB9, PASK, POLQ, TONSL, PPP2R3B, STK3, KANK2, STX2, MMP16, NBPF9, CDT1, BRCA2, NPHP3, AC010970.2, KCTD15, BLNK, APBA1,
ZNF273, ITPR1, SUFU, KRT8P50, HERC2P9, AHNAK2, CCDC170, RP11-313P13.4, WASHC2EP, RP11-1074O12.1, ARHGEF37, LRRC37A4P, CFAP206, PCDHGA1, RETREG1, PCDHB14, ATRIP, KAT6B, SMYD4, BANP, CRTC1, NET1, JAG2, RIN2, ESPL1,
DBP, CNTNAP3B, HILPDA, RREB1, INO80B-WBP1, ARHGAP11B, CYP4F22, SRGAP2, NCOA2, RTN4RL1, CYP4F29P, ZKSCAN3, AKAP5, INKA2, AGAP9, DIP2C, PIK3R1, AC243687.1, GINS1, PLEKHA7, RP4-583P15.15, MAFB, ARSG, PRR15L, DENND2B,
MCM2, CHST5, CSPG4, SEPTIN3, PI4KAP2, C1QTNF6, RBL1, CDK5RAP2, MPDZ, SYCP2, ZNF891, ZNF704, SLF2, H2BC26, ALG9, MTRFR, TCF7L1, PARP2, CEP295, LIX1L, ZYG11A, CALB1, SRGAP2B, RNF43, ZNF555,
POLE, TEDC1, STON1, PCDHB16, SAMD12, CLSPN, SYT1, ACACB, ATP8B2, VIPR1, ORC1, ZDHHC17, RGS12, IGDCC3, ZMIZ1, SEMA3F, SMG1P7, PLEKHA2, GRM4, EVL, FZD4, C2orf81, DSCAM, TNRC6C, PHLDB1,
PCDHB15, TMEM182, SYNE2, HMCN1, PFKFB3, BRIP1, TNK2, ARHGEF19, DPY19L4, ATF7IP, TSC22D3, PCDHB13, FRMD4A, HAUS5, VIL1, PTPN14, PIF1, ZIC4, SPTBN2, CNNM4, RPAP2, GOLGA8N, XRCC3, ZFP90, RGS17,
SLC24A1, CIT, SYT17, IGSF9, RGS3, WNT2B, EPS15L1, RP11-496H1.1, HR, E2F8, TRERF1, PER3, FOXRED2, TP73, CCDC9B, FGFR3, RP11-592N21.1, KPNA5, AFAP1L2, FGD3, ARMC9, ST7L, MINDY1, DGCR6, MTMR4,
WNK2, GREB1, KIAA1328, ZMAT1, SNX33, CCDC15, RAB6C, APAF1, NPTXR, CEP57L1, TRIM66, PMP22, BMF, RMI2, DOCK8, ARL4D, GDF1, ZNF449, SKA1, ZNF467, BICRAL, ARRDC3, TTC39B, SEPTIN7P2, KANSL1L,
ZNF652, C2CD5, SPDYE11, ZNF767P, MINDY2, PABPC3, LIN52, FRMPD3, BPTF, KCTD7, SGCG, DPYSL5, PKMYT1, TRIM45, ZNF793, TMEM169, RCOR2, RTTN, C2orf72, LMX1B, NUTM2B, DEGS2, DBF4B, CTDSPL, MCM10,
ZMYM3, PCDHA7, REV3L, MT-ATP8, SLIT2, TEX14, SRGAP3, CNTRL, DUX4L50, POLA2, SH3TC2, PCNT, EPOR, ACKR3, SRGAP2C, RASA4B, TIAM1, SALL2, NR3C1, SAXO6, RBBP8NL, BARD1, JADE1, FAM161A, MPHOSPH9

Study: GSE67295
